# Bimiralisib_SW 900

Organism: Homo sapiens
Source: Harmonizome dataset Tahoe Therapeutics Tahoe 100M Perturbation Atlas
Set type: drug perturbation
Association: gene-drug perturbation associations by differential expression of gene following drug perturbation
Measurement: gene expression by RNA-seq

Bimiralisib perturbation in SW 900 cell line (Tahoe Therapeutics)

Increased expression (100):
- EXT1 (exostosin glycosyltransferase 1)
- ZSWIM6 (zinc finger SWIM-type containing 6)
- STC2 (stanniocalcin 2)
- HSP90AA1 (heat shock protein 90 alpha family class A member 1)
- LIMCH1 (LIM and calponin homology domains 1)
- NRG1 (neuregulin 1)
- AKAP12 (A-kinase anchoring protein 12)
- HERC4 (HECT and RLD domain containing E3 ubiquitin protein ligase 4)
- GBE1 (1,4-alpha-glucan branching enzyme 1)
- EFNA5 (ephrin A5)
- PALLD (palladin, cytoskeletal associated protein)
- B2M (beta-2-microglobulin)
- INTS6 (integrator complex subunit 6)
- VCL (vinculin)
- KCNMA1 (potassium calcium-activated channel subfamily M alpha 1)
- HSP90B1 (heat shock protein 90 beta family member 1)
- PLIN2 (perilipin 2)
- PDE4D (phosphodiesterase 4D)
- MYOF (myoferlin)
- CRIM1 (cysteine rich transmembrane BMP regulator 1)
- IMMP2L (inner mitochondrial membrane peptidase subunit 2)
- MRPS6 (mitochondrial ribosomal protein S6)
- RASAL2 (RAS protein activator like 2)
- ZFP36L1 (ZFP36 like 1 zinc finger CCCH-type)
- GPC6 (glypican 6)
- RPL31 (ribosomal protein L31)
- IFI6 (interferon alpha inducible protein 6)
- PDLIM5 (PDZ and LIM domain 5)
- CDH11 (cadherin 11)
- ENO1 (enolase 1)
- HIVEP2 (HIVEP zinc finger 2)
- FTL (ferritin light chain)
- NXN (nucleoredoxin)
- DSTN (destrin, actin depolymerizing factor)
- SOX4 (SRY-box transcription factor 4)
- RPS12 (ribosomal protein S12)
- RAI14 (retinoic acid induced 14)
- HMGA2 (high mobility group AT-hook 2)
- NTN4 (netrin 4)
- AEBP2 (AE binding protein 2)
- GOLGB1 (golgin B1)
- SEMA4A (semaphorin 4A)
- FNDC3B (fibronectin type III domain containing 3B)
- RPL37A (ribosomal protein L37a)
- MBNL1 (muscleblind like splicing regulator 1)
- IFI44L (interferon induced protein 44 like)
- SAMD4A (sterile alpha motif domain containing 4A)
- ZBTB20 (zinc finger and BTB domain containing 20)
- RFX2 (regulatory factor X2)
- ERRFI1 (ERBB receptor feedback inhibitor 1)
- FHIT (fragile histidine triad diadenosine triphosphatase)
- GALNT2 (polypeptide N-acetylgalactosaminyltransferase 2)
- PITPNC1 (phosphatidylinositol transfer protein cytoplasmic 1)
- ANKRD12 (ankyrin repeat domain 12)
- NR3C1 (nuclear receptor subfamily 3 group C member 1)
- IFI27 (interferon alpha inducible protein 27)
- ANKRD28 (ankyrin repeat domain 28)
- SEMA3C (semaphorin 3C)
- CAMK1D (calcium/calmodulin dependent protein kinase ID)
- NALF1 (NALCN channel auxiliary factor 1)
- RAB10 (RAB10, member RAS oncogene family)
- MYADM (myeloid associated differentiation marker)
- ACTG1 (actin gamma 1)
- SERPINE2 (serpin family E member 2)
- TGFB2 (transforming growth factor beta 2)
- CCSER1 (coiled-coil serine rich protein 1)
- RPS8 (ribosomal protein S8)
- EGFR (epidermal growth factor receptor)
- P4HA1 (prolyl 4-hydroxylase subunit alpha 1)
- SIRT1 (sirtuin 1)
- EIF2AK2 (eukaryotic translation initiation factor 2 alpha kinase 2)
- LOC102724023 (glutamine amidotransferase class 1 domain containing 3B)
- TXNIP (thioredoxin interacting protein)
- MYO1E (myosin IE)
- VEGFA (vascular endothelial growth factor A)
- FOSB (FosB proto-oncogene, AP-1 transcription factor subunit)
- PLOD2 (procollagen-lysine,2-oxoglutarate 5-dioxygenase 2)
- AGPAT4 (1-acylglycerol-3-phosphate O-acyltransferase 4)
- IGFBP3 (insulin like growth factor binding protein 3)
- TRIO (trio Rho guanine nucleotide exchange factor)
- RPS3 (ribosomal protein S3)
- HSP90AB1 (heat shock protein 90 alpha family class B member 1)
- SPIRE1 (spire type actin nucleation factor 1)
- SVIL (supervillin)
- AKAP9 (A-kinase anchoring protein 9)
- CSNK1A1 (casein kinase 1 alpha 1)
- NOVA1 (NOVA alternative splicing regulator 1)
- ATP2B1 (ATPase plasma membrane Ca2+ transporting 1)
- RPS27 (ribosomal protein S27)
- SLC5A3 (solute carrier family 5 member 3)
- NFE2L1 (NFE2 like bZIP transcription factor 1)
- RPS23 (ribosomal protein S23)
- NFE2L2 (NFE2 like bZIP transcription factor 2)
- ATF6 (activating transcription factor 6)
- AHI1 (Abelson helper integration site 1)
- N4BP2L2 (NEDD4 binding protein 2 like 2)
- IFITM1 (interferon induced transmembrane protein 1)
- BOD1L1 (biorientation of chromosomes in cell division 1 like 1)
- FHL2 (four and a half LIM domains 2)
- MCL1 (MCL1 apoptosis regulator, BCL2 family member)

Decreased expression (100):
- PTGS2 (prostaglandin-endoperoxide synthase 2)
- NAMPT (nicotinamide phosphoribosyltransferase)
- HIF1A (hypoxia inducible factor 1 subunit alpha)
- CXCL8 (C-X-C motif chemokine ligand 8)
- FTH1 (ferritin heavy chain 1)
- HSPA5 (heat shock protein family A (Hsp70) member 5)
- RBPJ (recombination signal binding protein for immunoglobulin kappa J region)
- GAPDH (glyceraldehyde-3-phosphate dehydrogenase)
- ERO1A (endoplasmic reticulum oxidoreductase 1 alpha)
- FN1 (fibronectin 1)
- PELO (pelota mRNA surveillance and ribosome rescue factor)
- RICTOR (RPTOR independent companion of MTOR complex 2)
- CENPF (centromere protein F)
- MARCHF6 (membrane associated ring-CH-type finger 6)
- MAP4K4 (mitogen-activated protein kinase kinase kinase kinase 4)
- AHR (aryl hydrocarbon receptor)
- OGA (O-GlcNAcase)
- RAD21 (RAD21 cohesin complex component)
- EPS8 (EGFR pathway substrate 8, signaling adaptor)
- MKI67 (marker of proliferation Ki-67)
- WDR45B (WD repeat domain 45B)
- CANX (calnexin)
- SPAG9 (sperm associated antigen 9)
- ITGA1 (integrin subunit alpha 1)
- EREG (epiregulin)
- LCORL (ligand dependent nuclear receptor corepressor like)
- MCTP2 (multiple C2 and transmembrane domain containing 2)
- SMOX (spermine oxidase)
- KDM3A (lysine demethylase 3A)
- RBM39 (RNA binding motif protein 39)
- ARF1 (ARF GTPase 1)
- ETNK1 (ethanolamine kinase 1)
- PTMA (prothymosin alpha)
- CD44 (CD44 molecule (IN blood group))
- SOD2 (superoxide dismutase 2)
- PPP2R2A (protein phosphatase 2 regulatory subunit Balpha)
- POLR2A (RNA polymerase II subunit A)
- TMSB4X (thymosin beta 4 X-linked)
- GPCPD1 (glycerophosphocholine phosphodiesterase 1)
- HELZ (helicase with zinc finger)
- H1-0 (H1.0 linker histone)
- UBR5 (ubiquitin protein ligase E3 component n-recognin 5)
- DHX15 (DEAH-box helicase 15)
- TBL1XR1 (TBL1X/Y related 1)
- TFG (trafficking from ER to golgi regulator)
- ARL6IP1 (ARL6 interacting reticulophagy regulator 1)
- PKM (pyruvate kinase M1/2)
- ZNF292 (zinc finger protein 292)
- WAC (WW domain containing adaptor with coiled-coil)
- SUCO (SUN domain containing ossification factor)
- MIS18BP1 (MIS18 binding protein 1)
- B4GALT5 (beta-1,4-galactosyltransferase 5)
- RNF145 (ring finger protein 145)
- NUP58 (nucleoporin 58)
- NEK7 (NIMA related kinase 7)
- HPCAL1 (hippocalcin like 1)
- COPA (coat protein complex I subunit alpha)
- TAF1D (TATA-box binding protein associated factor, RNA polymerase I subunit D)
- USP3 (ubiquitin specific peptidase 3)
- PSMD14 (proteasome 26S subunit, non-ATPase 14)
- ASPM (assembly factor for spindle microtubules)
- GOLT1B (golgi transport 1B)
- BHLHE40 (basic helix-loop-helix family member e40)
- HNRNPA2B1 (heterogeneous nuclear ribonucleoprotein A2/B1)
- PTPN12 (protein tyrosine phosphatase non-receptor type 12)
- DHX9 (DExH-box helicase 9)
- RBM25 (RNA binding motif protein 25)
- TM9SF3 (transmembrane 9 superfamily member 3)
- RLF (RLF zinc finger)
- MAP4K5 (mitogen-activated protein kinase kinase kinase kinase 5)
- HNRNPH1 (heterogeneous nuclear ribonucleoprotein H1)
- KDM5B (lysine demethylase 5B)
- ANLN (anillin, actin binding protein)
- SMURF2 (SMAD specific E3 ubiquitin protein ligase 2)
- LOC112694756 (uncharaterized LOC112694756)
- CDC27 (cell division cycle 27)
- RAB2A (RAB2A, member RAS oncogene family)
- COG5 (component of oligomeric golgi complex 5)
- RTN4 (reticulon 4)
- FNBP1 (formin binding protein 1)
- SEPTIN7 (septin 7)
- SPRED2 (sprouty related EVH1 domain containing 2)
- TMEM156 (transmembrane protein 156)
- TOP2A (DNA topoisomerase II alpha)
- PTK2 (protein tyrosine kinase 2)
- SEC23A (SEC23 homolog A, COPII component)
- PPP1CB (protein phosphatase 1 catalytic subunit beta)
- NPEPPS (aminopeptidase puromycin sensitive)
- S100A6 (S100 calcium binding protein A6)
- PIM3 (Pim-3 proto-oncogene, serine/threonine kinase)
- ETV6 (ETS variant transcription factor 6)
- CDC73 (cell division cycle 73)
- TXNRD1 (thioredoxin reductase 1)
- NFKBIZ (NFKB inhibitor zeta)
- SLC25A36 (solute carrier family 25 member 36)
- PUM2 (pumilio RNA binding family member 2)
- CTNNB1 (catenin beta 1)
- RHEB (Ras homolog, mTORC1 binding)
- FOXO3 (forkhead box O3)
- MYH9 (myosin heavy chain 9)
